CPC006 RMUGS 6H-emetine dihydrochloride hydrate (74)-0.63
Homo sapiens, Enrichr library LINCS L1000 Chem Pert

Set type: genes differentially expressed after treatment with a drug or compound
Resource: https://clue.io/

Up-regulated or higher (74):
- ABCG4 (ATP binding cassette subfamily G member 4)
- ACOX1 (acyl-CoA oxidase 1)
- AMDHD2 (amidohydrolase domain containing 2)
- AMPD1 (adenosine monophosphate deaminase 1)
- AMPD2 (adenosine monophosphate deaminase 2)
- ANKRD10 (ankyrin repeat domain 10)
- APPBP2 (amyloid beta precursor protein binding protein 2)
- ARID5B (AT-rich interaction domain 5B)
- ARL2BP (ARF like GTPase 2 binding protein)
- ATAD3A (ATPase family AAA domain containing 3A)
- ATP2B1 (ATPase plasma membrane Ca2+ transporting 1)
- ATXN2L (ataxin 2 like)
- BAP1 (BRCA1 associated deubiquitinase 1)
- BEND5 (BEN domain containing 5)
- BMP15 (bone morphogenetic protein 15)
- BTBD3 (BTB domain containing 3)
- C6orf62 (chromosome 6 open reading frame 62)
- CBR3 (carbonyl reductase 3)
- CCDC59 (coiled-coil domain containing 59)
- CCDC81 (coiled-coil domain containing 81)
- CCND2 (cyclin D2)
- CCND3 (cyclin D3)
- CD58 (CD58 molecule)
- CDK13 (cyclin dependent kinase 13)
- CDON (cell adhesion associated, oncogene regulated)
- CHD8 (chromodomain helicase DNA binding protein 8)
- CHTOP (chromatin target of PRMT1)
- CISD1 (CDGSH iron sulfur domain 1)
- COL2A1 (collagen type II alpha 1 chain)
- DNAAF2 (dynein axonemal assembly factor 2)
- DPYD (dihydropyrimidine dehydrogenase)
- DR1 (down-regulator of transcription 1)
- DTNA (dystrobrevin alpha)
- EDA (ectodysplasin A)
- EDEM3 (ER degradation enhancing alpha-mannosidase like protein 3)
- EGF (epidermal growth factor)
- EI24 (EI24 autophagy associated transmembrane protein)
- F8 (coagulation factor VIII)
- FAM149B1 (family with sequence similarity 149 member B1)
- FGA (fibrinogen alpha chain)
- GLRX3 (glutaredoxin 3)
- GPR107 (G protein-coupled receptor 107)
- H2BC4 (H2B clustered histone 4)
- HAVCR1 (hepatitis A virus cellular receptor 1)
- HCG4B (HLA complex group 4B)
- HOMER2 (homer scaffold protein 2)
- HTATSF1 (HIV-1 Tat specific factor 1)
- HTR3A (5-hydroxytryptamine receptor 3A)
- JPT2 (Jupiter microtubule associated homolog 2)
- KIF2C (kinesin family member 2C)
- LPGAT1 (lysophosphatidylglycerol acyltransferase 1)
- NCOA3 (nuclear receptor coactivator 3)
- NPC1 (NPC intracellular cholesterol transporter 1)
- NPM1 (nucleophosmin 1)
- NPR2 (natriuretic peptide receptor 2)
- NRG1 (neuregulin 1)
- OXSR1 (oxidative stress responsive kinase 1)
- PIGB (phosphatidylinositol glycan anchor biosynthesis class B)
- PNP (purine nucleoside phosphorylase)
- RAD50 (RAD50 double strand break repair protein)
- RAD9A (RAD9 checkpoint clamp component A)
- REG1CP (regenerating family member 1 gamma, pseudogene)
- RFC5 (replication factor C subunit 5)
- SMNDC1 (survival motor neuron domain containing 1)
- STUB1 (STIP1 homology and U-box containing protein 1)
- SYK (spleen associated tyrosine kinase)
- TAF1A (TATA-box binding protein associated factor, RNA polymerase I subunit A)
- UBQLN2 (ubiquilin 2)
- URI1 (URI1 prefoldin like chaperone)
- WASHC3 (WASH complex subunit 3)
- XBP1 (X-box binding protein 1)
- ZC3H7B (zinc finger CCCH-type containing 7B)
- ZNF821 (zinc finger protein 821)
- ZNF83 (zinc finger protein 83)

Down-regulated or lower (89):
- ACAA2 (acetyl-CoA acyltransferase 2)
- ACTL7A (actin like 7A)
- ADAM17 (ADAM metallopeptidase domain 17)
- AKAP13 (A-kinase anchoring protein 13)
- ANK2 (ankyrin 2)
- ARHGDIA (Rho GDP dissociation inhibitor alpha)
- BCL2L10 (BCL2 like 10)
- C5 (complement C5)
- CA3 (carbonic anhydrase 3)
- CALCRL (calcitonin receptor like receptor)
- CAMK1 (calcium/calmodulin dependent protein kinase I)
- CAPZB (capping actin protein of muscle Z-line subunit beta)
- CASP1 (caspase 1)
- CCNH (cyclin H)
- CCS (copper chaperone for superoxide dismutase)
- CDK10 (cyclin dependent kinase 10)
- CENPC (centromere protein C)
- CIAPIN1 (cytokine induced apoptosis inhibitor 1)
- CNOT4 (CCR4-NOT transcription complex subunit 4)
- COPB2 (coat protein complex I subunit beta 2)
- COPZ1 (coat protein complex I subunit zeta 1)
- CRTC3 (CREB regulated transcription coactivator 3)
- CRY2 (cryptochrome circadian regulator 2)
- DBR1 (debranching RNA lariats 1)
- DENR (density regulated re-initiation and release factor)
- DICER1 (dicer 1, ribonuclease III)
- DPM3 (dolichyl-phosphate mannosyltransferase subunit 3, regulatory)
- DYNC1LI2 (dynein cytoplasmic 1 light intermediate chain 2)
- EIF3M (eukaryotic translation initiation factor 3 subunit M)
- ELOVL6 (ELOVL fatty acid elongase 6)
- EML3 (EMAP like 3)
- EPOR (erythropoietin receptor)
- EPS8 (EGFR pathway substrate 8, signaling adaptor)
- FBXO11 (F-box protein 11)
- FHL1 (four and a half LIM domains 1)
- FZD9 (frizzled class receptor 9)
- GNPAT (glyceronephosphate O-acyltransferase)
- H2BC8 (H2B clustered histone 8)
- HFE (homeostatic iron regulator)
- HSP90B1 (heat shock protein 90 beta family member 1)
- HSPH1 (heat shock protein family H (Hsp110) member 1)
- IGHM (immunoglobulin heavy constant mu)
- INF2 (inverted formin 2)
- ING1 (inhibitor of growth family member 1)
- ITGA10 (integrin subunit alpha 10)
- ITGB3 (integrin subunit beta 3)
- ITSN1 (intersectin 1)
- KANSL1L (KAT8 regulatory NSL complex subunit 1 like)
- KATNA1 (katanin catalytic subunit A1)
- KCNJ5 (potassium inwardly rectifying channel subfamily J member 5)
- LHX1 (LIM homeobox 1)
- LRTM1 (leucine rich repeat transmembrane protein 1)
- MELK (maternal embryonic leucine zipper kinase)
- NDUFAF5 (NADH:ubiquinone oxidoreductase complex assembly factor 5)
- NPBWR2 (neuropeptides B and W receptor 2)
- NPEPL1 (aminopeptidase like 1)
- NPRL3 (NPR3 like, GATOR1 complex subunit)
- NR2F6 (nuclear receptor subfamily 2 group F member 6)
- NR3C1 (nuclear receptor subfamily 3 group C member 1)
- NR4A3 (nuclear receptor subfamily 4 group A member 3)
- PKLR (pyruvate kinase L/R)
- PLPBP (pyridoxal phosphate binding protein)
- PMP22 (peripheral myelin protein 22)
- PMPCA (peptidase, mitochondrial processing subunit alpha)
- PNLIPRP2 (pancreatic lipase related protein 2 (gene/pseudogene))
- POU4F3 (POU class 4 homeobox 3)
- PPP1R14B (protein phosphatase 1 regulatory inhibitor subunit 14B)
- PRPF18 (pre-mRNA processing factor 18)
- PSG3 (pregnancy specific beta-1-glycoprotein 3)
- RARB (retinoic acid receptor beta)
- RB1 (RB transcriptional corepressor 1)
- REEP4 (receptor accessory protein 4)
- RELB (RELB proto-oncogene, NF-kB subunit)
- RPA1 (replication protein A1)
- RREB1 (ras responsive element binding protein 1)
- SOS2 (SOS Ras/Rho guanine nucleotide exchange factor 2)
- ST3GAL6 (ST3 beta-galactoside alpha-2,3-sialyltransferase 6)
- STX4 (syntaxin 4)
- TGFBR2 (transforming growth factor beta receptor 2)
- THRA (thyroid hormone receptor alpha)
- TP53 (tumor protein p53)
- TRAP1 (TNF receptor associated protein 1)
- ULK2 (unc-51 like autophagy activating kinase 2)
- WNT7A (Wnt family member 7A)
- WSB2 (WD repeat and SOCS box containing 2)
- XK (X-linked Kx blood group antigen, Kell and VPS13A binding protein)
- YIPF1 (Yip1 domain family member 1)
- ZNF407 (zinc finger protein 407)
- ZNF586 (zinc finger protein 586)
